Silenced gene: FABP3
Species: Homo sapiens
Database: CM4AI KOLF21J CRISPRi Gene Perturbation Atlas, Harmonizome

Up-regulated genes (236):
LKAAEAR1, LYVE1, SPDYE11, PCDH19, HTR1B, CCDC152, GOLGA8H, CD248, OR51A4, FAM9B, RNF227, GDF9, ITPR1, NBAS, TNR, CRKL, CNR2, DLX4, PITX2, CPED1, PLGLB2, DNAAF10, LST1, MCCD1, THSD8,
OTP, TMEM45B, CLDN34, PHOSPHO1, CDH22, LDHAL6B, HSPA14, FNDC9, MPP1, TEX10, CBY2, POU3F2, PRR35, TBC1D10B, CYRIB, RNF11, ETNPPL, PRRX1, IL22RA1, BCAS4, BAIAP3, ZDHHC19, IL5, DONSON, PIP5K1B,
MSI2, SLC6A2, KLK4, THSD7B, CCDC42, SKOR1, IL6, PCDH11X, BLNK, DPRX, NOTO, WDR11, COL6A6, TLR8, SRGN, PLSCR3, FCER2, GMFG, BTG4, IL12RB1, VPREB3, SPINT3, NFAM1, NPIPA7, AADACL3,
ECM1, C19orf67, NLRP3, SLC51B, GBP3, SLC5A7, STMND1, ANKRD46, EOLA1, PATE2, UBXN10, TNFSF4, PSORS1C1, TNIK, LDAH, TACSTD2, SNF8, OPA1, ANKRD40CL, MOBP, OR9H1, SOST, HHIPL2, TRIM55, ST6GALNAC1,
HMX3, GCM1, CD46, FGF10, GTPBP6, C11orf96, ISL2, GPT, MS4A13, TMC2, EMCN, CGB2, CEP295NL, S100A14, EVA1A, OR2L2, FAM209A, TNFSF9, CYFIP1, ANKRD62, GCOM1, UBE2NL, KCNH3, CARNS1, CYP1A1,
F2, CMTM5, TMEM151A, BRCA2, TEX52, RASA4, TTK, SPHKAP, MUSK, GH1, ACSM5, OLFM3, FBH1, B4GALT6, KL, TBC1D9, CARMIL2, IFIT1B, RNF224, C2orf78, GJA3, HES6, HOMEZ, BMP5, LHFPL7,
GTF3C2, PTCRA, RASGEF1B, RIIAD1, JAK1, CHST5, POU2AF1, EBF3, FOXP1, EFHB, PAX2, PRPF6, SMIM22, MFSD6, RNF151, SPDYC, PSMD4, SLC46A3, ANXA8, RAD50, SERPINA10, NPIPB8, MINAR2, NIBAN3, ITGB4,
CAPN9, GALR3, NOM1, KCNC2, FBXL8, PPP1R3G, DHRS9, FLI1, FAM135B, TMPRSS11A, PDE6A, BARHL2, GOT1L1, HBA1, PPEF2, DDN, TMEM132E, HBA2, DNAJB2, TUBA8, IL2RB, NPFF, C9orf152, MTNR1B, THEMIS,
AZGP1, RNASE7, MT1F, MAP2K5, PTGS1, FAIM2, HIF1A, GPR75, CRYBB3, PDE7B, SAMD7, C10orf67, ATG9B, CLDN9, FMR1, TIPE2, TEKT3, SLC1A5, ELAVL4, SHLD3, EBF2, HELT, C19orf84, CA5A, GYPE,
NT5C1B, GMNC, WFDC11, RNF222, LY6G6D, MAN2A2, CFAP52, COLEC10, PDPR, ZNF778, ZNF518A
